# Erk1 Negative Feedback Postnatal GSE134249 1

Organism: Mus musculus
Source: Enrichr library RNAseq Automatic GEO Signatures Mouse
Set type: genes differentially expressed between conditions of a GEO RNA-seq study

Up-regulated or higher (250):
Ache, Acot9, Acy1, Adcy8, Agpat2, Akr1b8, Alas2, Aldh1l1, Aldoa, Ankrd9, Anxa2, Arl1, Arl14, Asns, Tat, Atp2c2, Atp6-ps, Bak1, Barx2, Batf2, BC030870, Birc5, Blnk, Bmp8b, C1qbp,
C4b, Ca9, Capg, Capn2, Capn5, Cblc, Cdca3, Cdca8, Cdkn2b, Chrdl2, Ckmt1, Cmas, Cox5a, Cox7c, Coxfa4l3, Cxcl2, Cxcl5, Cyp1b1, Cyp3a13, Cyp4f14, Cyp4f40, Cyp51, Ddx39a, Dpep1, Duox2,
Duoxa2, Eif6, Elovl7, Ereg, Erfe, Etv4, Fam162a, Fam3b, Fam3d, Fcgr2b, Fcna, Fdft1, Fdps, Frmd5, Fut2, Gale, Gapdh, Gdpd1, Gm1123, Gm12251, Gm12252, Gm3336, Gmds, Gml, Golt1a,
Gprc5a, Gpx1, Gpx2, Gsto1, Gtf2f2, Guk1, Gsr, Hba-a1, Hba-a2, Hbb-bs, Hbb-bt, Hgfac, Higd1a, Hk2, Hmgcr, Hmgcs1, Hp, Hpdl, Hsd11b1, Hsd11b2, Hsd17b12, Hsd17b6, Htatip2, Idi1, Ifrd1,
Igsf5, Il18, Il1rl1, Kcnk1, Kdelr3, Kpna7, Krt19, Krt20, Krt8, Lama1, Ldha, Leng9, Lgals3, Lmna, Lpin3, Lrg1, Lrp8, Lss, Ly6m, Lypd8, Maoa, Mboat1, Lpcat4, Mcm10, Mcoln2,
Mgat4b, Mgp, Mgst3, Mif, Mkrn2os, Mlx, Mmp10, Mmp3, Mmp7, Mpc2, Mpi, Mptx2, Mrps28, Msmo1, Muc3a, Mvd, Mvk, Myl7, Myo1a, Ndufc1, Nipal2, Noc4l, Noxa1, Nrap, Nrg1,
Ociad2, Ocm, Omp, Paqr4, Paqr8, Pcsk9, Pfkl, Pgam1, Pgd, Pgk1, Pglyrp1, Pgp, Phgr1, Pinx1, Pkp2, Pkp3, Pla2g10, Pla2g2e, Pla2g2f, Pla2g5, Plaur, Plek2, Plpp2, Plscr1, Prdx1,
Prelid2, Prelid3b, Prr13, Prss22, Prss27, Prss30, Prss32, Psat1, Ptrh1, Rangrf, Reg3b, Reg3g, Retnlb, Rhbg, Rhof, Ripk3, S100a11, S100a14, S100a6, Saa3, Sack1e, Scamp2, Sdcbp2, Sec11c, Septin5,
Serpina3n, Sfn, Shmt2, Sidt1, Sirpb1c, Slc13a2, Slc16a3, Slc28a3, Slc2a1, Slc35c1, Slc37a1, Slc39a11, Slc4a11, Slc9a2, Smoc1, Smox, Smpd3, Sphk1, Spink4, Sprr2a2, Sprr2a3, Sqle, Srebf2, Steap1, Stom,
Sult2b1, Tacc3, Tars1, Tes, Thpo, Tkt, Tldc2, Tlr1, Tm4sf20, Tm4sf4, Tm4sf5, Tmem120a, Tmem181a, Tmem181b-ps, Tradd, Trim40, Trp53i11, Tspan1, Tspan11, Ttc39a, Tubb2b, Txn1, Ube2c, Uqcr10, Zdhhc3

Down-regulated or lower (250):
Cybb, Rnf207, Tmem71, Hey1, Enpp5, Foxo4, Rasgrp4, Adgrf5, Plpp3, E2f8, Robo3, Tmem44, Fgd2, Abtb2, Igsf10, 1700030K09Rik, Col4a6, Hdac5, Aspn, Dnaja4, Gapt, Acap1, Gm10052, Adgre4, Rasgrp2,
Rasal3, Adamts10, H2-Ob, Ncf1, Nuak2, Ly9, Olfm2, Ankrd63, Lamc3, Ngb, Ssu2, Ckm, Pard6g, Zc3h4, Eml1, Gnai1, Slitrk3, Fli1, Maf, Kctd12b, Kdr, Enpp2, Angptl6, Kcnk3, Rasgrp3,
Bmp5, Cpq, Col4a5, Fbln7, Flrt1, Trpc3, Notum, Mamdc2, Sh3bp5, Col6a5, Themis2, Tbc1d16, Arhgap30, Tnfrsf13c, Tert, Sall1, Treml2, Hmcn2, Col15a1, Agtr1a, Ift122, Mageh1, Asb2, Slc25a36, Tnfsf10,
Calhm5, Olfml2a, Zfp862-ps, Art3, Sult1a1, Xylb, Niban3, Col27a1, Calb2, Plxnc1, Gnb4, Gabra3, Igfbp3, Rarres1, Purg, Fzd10, Cdh22, Obsl1, Col4a4, Serpina1a, Itga8, Pik3r6, Angptl1, Gm7162, Stbd1,
Rbm12b1, Hgd, Capn15, Mef2c, 2610005L07Rik, Arhgap45, Shisa2, Adra2c, Exoc3l2, Cul7, Pglyrp2, Slc25a42, Arhgef15, Lax1, Iqce, Akr1c14, Il16, Tmem140, Ros1, Fcmr, Per2, Col4a3, Actc1, Snrk, Vit,
Cdh5, Cpm, Paqr9, Lrrtm3, Siglecg, Trim3, Dipk2b, Rdx, Phka1, Atp1a2, Wdr91, Myom1, Timp3, Atg16l2, Slc25a23, Stk26, Pip4k2a, Sall2, Alox15, Smad6, Magix, Dnal1, Ikzf3, Myo1f, Cd22,
Myh7, Abcc5, Gbp9, Nid2, Zfta, Chst3, Ano2, Cxcl14, Serpinb9, Adgrl4, Ccm2l, Dennd5a, Cpxm2, Tbcel, Cd79a, Agxt2, Ccpg1, Cd37, C1qtnf9, Gimap8, Kcnrg, Sipa1, Cav1, Wfdc1, Ccl19,
Itih3, Abca8a, Spib, Srpx, Prdm11, Pros1, Col23a1, Nrg2, Disc1, Calcoco1, Slc43a3, Col24a1, Zbtb46, Gas1, Jcad, Jam3, Mmp25, Trp53inp1, Ajuba, Ifi203, Slitrk6, Gm16574, Col6a6, Cd209a, Aff3,
Cavin2, Ighm, Sertm1, Rcsd1, Plagl1, A630001G21Rik, Cd99l2, Tdrkh, Cebpe, Tspan18, Cacnb4, Nfic, Lpar3, Meox2, Usp54, Plcb2, Plekhb1, Gpr157, Ralgps1, Egflam, Gprasp2, Prnd, Sult1d1, Tnfrsf19, Ecm2,
Map4k2, Srpk2, Csf1, Kif3c, Armcx3, Pdzd2, Syne1, Tctn3, Atosa, Glp2r, Rab8b, Pax5, Ptprc, Tex9, Hif3a, Nog, Ets1, Axin2, Fbxl21, St3gal5, Prmt2, Otulinl, Pogk, Kcng1, Lrat

Study: GSE134249
